Folic acid_RPMI-7951
Homo sapiens, Harmonizome dataset Tahoe Therapeutics Tahoe 100M Perturbation Atlas

Folic acid perturbation in RPMI-7951 cell line (Tahoe Therapeutics)

Set type: drug perturbation
Association: gene-drug perturbation associations by differential expression of gene following drug perturbation
Measurement: gene expression by RNA-seq

Increased expression (100):
- PSD3 (pleckstrin and Sec7 domain containing 3)
- ASPH (aspartate beta-hydroxylase)
- GBE1 (1,4-alpha-glucan branching enzyme 1)
- TMEM178B (transmembrane protein 178B)
- CD44 (CD44 molecule (IN blood group))
- NRP1 (neuropilin 1)
- DCBLD2 (discoidin, CUB and LCCL domain containing 2)
- KCNMA1 (potassium calcium-activated channel subfamily M alpha 1)
- FHIT (fragile histidine triad diadenosine triphosphatase)
- HDAC9 (histone deacetylase 9)
- AGAP1 (ArfGAP with GTPase domain, ankyrin repeat and PH domain 1)
- SMAD3 (SMAD family member 3)
- PALM2AKAP2 (PALM2 and AKAP2 fusion)
- FNDC3B (fibronectin type III domain containing 3B)
- NPAS2 (neuronal PAS domain protein 2)
- FAM20C (FAM20C golgi associated secretory pathway kinase)
- EXT1 (exostosin glycosyltransferase 1)
- WWTR1 (WW domain containing transcription regulator 1)
- MYH9 (myosin heavy chain 9)
- JARID2 (jumonji and AT-rich interaction domain containing 2)
- FN1 (fibronectin 1)
- NRIP1 (nuclear receptor interacting protein 1)
- COL5A1 (collagen type V alpha 1 chain)
- SVIL (supervillin)
- PLOD2 (procollagen-lysine,2-oxoglutarate 5-dioxygenase 2)
- PTK2 (protein tyrosine kinase 2)
- FLNB (filamin B)
- ATXN1 (ataxin 1)
- OGT (O-linked N-acetylglucosamine (GlcNAc) transferase)
- EXOC4 (exocyst complex component 4)
- ITPR1 (inositol 1,4,5-trisphosphate receptor type 1)
- ZBTB38 (zinc finger and BTB domain containing 38)
- MSN (moesin)
- NFATC2 (nuclear factor of activated T cells 2)
- LPP (LIM domain containing preferred translocation partner in lipoma)
- SLIT2 (slit guidance ligand 2)
- HMGA2 (high mobility group AT-hook 2)
- IMMP2L (inner mitochondrial membrane peptidase subunit 2)
- HIVEP3 (HIVEP zinc finger 3)
- DST (dystonin)
- SETBP1 (SET binding protein 1)
- LRMDA (leucine rich melanocyte differentiation associated)
- TGM2 (transglutaminase 2)
- PHC2 (polyhomeotic homolog 2)
- IQCJ-SCHIP1 (IQCJ-SCHIP1 readthrough)
- RUNX1 (RUNX family transcription factor 1)
- FNIP1 (folliculin interacting protein 1)
- SPTBN1 (spectrin beta, non-erythrocytic 1)
- LOXL2 (lysyl oxidase like 2)
- LHFPL2 (LHFPL tetraspan subfamily member 2)
- KDM4C (lysine demethylase 4C)
- PLCB1 (phospholipase C beta 1)
- HPCAL1 (hippocalcin like 1)
- RAD51B (RAD51 paralog B)
- AFAP1 (actin filament associated protein 1)
- IL6ST (interleukin 6 cytokine family signal transducer)
- PTPRM (protein tyrosine phosphatase receptor type M)
- KPNA4 (karyopherin subunit alpha 4)
- MAGI2 (membrane associated guanylate kinase, WW and PDZ domain containing 2)
- HUWE1 (HECT, UBA and WWE domain containing E3 ubiquitin protein ligase 1)
- NAV1 (neuron navigator 1)
- HIVEP2 (HIVEP zinc finger 2)
- MAP4K4 (mitogen-activated protein kinase kinase kinase kinase 4)
- SMYD3 (SET and MYND domain containing 3)
- IGFBP3 (insulin like growth factor binding protein 3)
- USP34 (ubiquitin specific peptidase 34)
- FAT1 (FAT atypical cadherin 1)
- ZBTB20 (zinc finger and BTB domain containing 20)
- MCL1 (MCL1 apoptosis regulator, BCL2 family member)
- BBS9 (Bardet-Biedl syndrome 9)
- NR3C1 (nuclear receptor subfamily 3 group C member 1)
- ZNF638 (zinc finger protein 638)
- DLG1 (discs large MAGUK scaffold protein 1)
- USP9X (ubiquitin specific peptidase 9 X-linked)
- TRIO (trio Rho guanine nucleotide exchange factor)
- CTNNB1 (catenin beta 1)
- SP100 (SP100 nuclear body protein)
- AHNAK (AHNAK nucleoprotein)
- MED13L (mediator complex subunit 13L)
- EIF4G3 (eukaryotic translation initiation factor 4 gamma 3)
- ASAP1 (ArfGAP with SH3 domain, ankyrin repeat and PH domain 1)
- EXOC6B (exocyst complex component 6B)
- MYCBP2 (MYC binding protein 2)
- SH3PXD2A (SH3 and PX domains 2A)
- SUMF1 (sulfatase modifying factor 1)
- ADAM12 (ADAM metallopeptidase domain 12)
- COL7A1 (collagen type VII alpha 1 chain)
- VPS13B (vacuolar protein sorting 13 homolog B)
- MGAT5 (alpha-1,6-mannosylglycoprotein 6-beta-N-acetylglucosaminyltransferase)
- MTSS1 (MTSS I-BAR domain containing 1)
- MBD5 (methyl-CpG binding domain protein 5)
- XKR6 (XK related 6)
- VPS13C (vacuolar protein sorting 13 homolog C)
- ZNF644 (zinc finger protein 644)
- KLF7 (KLF transcription factor 7)
- CLIC4 (CLIC family member 4)
- ZHX2 (zinc fingers and homeoboxes 2)
- EGFR (epidermal growth factor receptor)
- TRIP12 (thyroid hormone receptor interactor 12)
- TAF1 (TATA-box binding protein associated factor 1)

Decreased expression (100):
- VIM (vimentin)
- HLA-B (major histocompatibility complex, class I, B)
- B2M (beta-2-microglobulin)
- FTL (ferritin light chain)
- COL1A2 (collagen type I alpha 2 chain)
- COL1A1 (collagen type I alpha 1 chain)
- TMSB10 (thymosin beta 10)
- MT2A (metallothionein 2A)
- IFI6 (interferon alpha inducible protein 6)
- GAPDH (glyceraldehyde-3-phosphate dehydrogenase)
- STC1 (stanniocalcin 1)
- PTMA (prothymosin alpha)
- TPT1 (tumor protein, translationally-controlled 1)
- INHBA (inhibin subunit beta A)
- TFPI2 (tissue factor pathway inhibitor 2)
- SERPINE1 (serpin family E member 1)
- CXCL8 (C-X-C motif chemokine ligand 8)
- TPM4 (tropomyosin 4)
- GOLGA4 (golgin A4)
- RRBP1 (ribosome binding protein 1)
- HSP90B1 (heat shock protein 90 beta family member 1)
- HLA-C (major histocompatibility complex, class I, C)
- IER3 (immediate early response 3)
- RPL35A (ribosomal protein L35a)
- HLA-A (major histocompatibility complex, class I, A)
- RPS6 (ribosomal protein S6)
- COL6A2 (collagen type VI alpha 2 chain)
- RPS8 (ribosomal protein S8)
- IFITM3 (interferon induced transmembrane protein 3)
- TMEM158 (transmembrane protein 158)
- PGK1 (phosphoglycerate kinase 1)
- RPLP1 (ribosomal protein lateral stalk subunit P1)
- ACTG1 (actin gamma 1)
- GNAS (GNAS complex locus)
- CAVIN1 (caveolae associated protein 1)
- TIMP3 (TIMP metallopeptidase inhibitor 3)
- CALR (calreticulin)
- S100A6 (S100 calcium binding protein A6)
- MARCKS (myristoylated alanine rich protein kinase C substrate)
- IFI16 (interferon gamma inducible protein 16)
- RPL11 (ribosomal protein L11)
- ZFP36L1 (ZFP36 like 1 zinc finger CCCH-type)
- LGALS1 (galectin 1)
- ZC3HAV1 (zinc finger CCCH-type containing, antiviral 1)
- SEPTIN7 (septin 7)
- IFIH1 (interferon induced with helicase C domain 1)
- EIF1 (eukaryotic translation initiation factor 1)
- RPS21 (ribosomal protein S21)
- LOC102724023 (glutamine amidotransferase class 1 domain containing 3B)
- RPL37A (ribosomal protein L37a)
- ARL4C (ARF like GTPase 4C)
- S100A9 (S100 calcium binding protein A9)
- COL6A1 (collagen type VI alpha 1 chain)
- RPS19 (ribosomal protein S19)
- SEC61G (SEC61 translocon subunit gamma)
- TIMP1 (TIMP metallopeptidase inhibitor 1)
- SPARC (secreted protein acidic and cysteine rich)
- RSAD2 (radical S-adenosyl methionine domain containing 2)
- IL1B (interleukin 1 beta)
- RPL31 (ribosomal protein L31)
- RPL34 (ribosomal protein L34)
- PSMA7 (proteasome 20S subunit alpha 7)
- VDAC1 (voltage dependent anion channel 1)
- P4HA2 (prolyl 4-hydroxylase subunit alpha 2)
- RPS24 (ribosomal protein S24)
- NUCKS1 (nuclear casein kinase and cyclin dependent kinase substrate 1)
- LMNA (lamin A/C)
- RPL32 (ribosomal protein L32)
- S100A10 (S100 calcium binding protein A10)
- FAM162A (family with sequence similarity 162 member A)
- CD63 (CD63 molecule)
- PPIB (peptidylprolyl isomerase B)
- ALCAM (activated leukocyte cell adhesion molecule)
- RPS13 (ribosomal protein S13)
- LDHA (lactate dehydrogenase A)
- CBX3 (chromobox 3)
- TGFBI (transforming growth factor beta induced)
- GCC2 (GRIP and coiled-coil domain containing 2)
- HSP90AA1 (heat shock protein 90 alpha family class A member 1)
- PFN1 (profilin 1)
- RPL26 (ribosomal protein L26)
- RPS12 (ribosomal protein S12)
- POU2F2 (POU class 2 homeobox 2)
- SMC4 (structural maintenance of chromosomes 4)
- SCD (stearoyl-CoA desaturase)
- CENPF (centromere protein F)
- RPLP2 (ribosomal protein lateral stalk subunit P2)
- RAB2A (RAB2A, member RAS oncogene family)
- HSPA5 (heat shock protein family A (Hsp70) member 5)
- LMAN1 (lectin, mannose binding 1)
- EGR1 (early growth response 1)
- TPI1 (triosephosphate isomerase 1)
- MYL12A (myosin light chain 12A)
- RPS29 (ribosomal protein S29)
- RPS16 (ribosomal protein S16)
- IFITM1 (interferon induced transmembrane protein 1)
- YWHAB (tyrosine 3-monooxygenase/tryptophan 5-monooxygenase activation protein beta)
- RPS27A (ribosomal protein S27a)
- PDIA3 (protein disulfide isomerase family A member 3)
- IFIT3 (interferon induced protein with tetratricopeptide repeats 3)
